Organism: Homo sapiens
Source: Harmonizome dataset Carcinogenome Chemical Perturbation Carcinogenicity Signatures
Set type: small molecule perturbation
Association: gene-small molecule perturbation associations by differential expression of gene following small molecule perturbation
Measurement: gene expression by L1000 assay

Increased expression (26):
- ADAT1 (adenosine deaminase tRNA specific 1)
- BUB1B (BUB1 mitotic checkpoint serine/threonine kinase B)
- VAV3 (vav guanine nucleotide exchange factor 3)
- POLR1D (RNA polymerase I and III subunit D)
- HBB (hemoglobin subunit beta)
- NFATC3 (nuclear factor of activated T cells 3)
- PARK7 (Parkinsonism associated deglycase)
- TCFL5 (transcription factor like 5)
- COQ8A (coenzyme Q8A)
- MEST (mesoderm specific transcript)
- PLEKHG5 (pleckstrin homology and RhoGEF domain containing G5)
- PRB3 (proline rich protein BstNI subfamily 3)
- PLSCR3 (phospholipid scramblase 3)
- ATG16L1 (autophagy related 16 like 1)
- COPS7A (COP9 signalosome subunit 7A)
- SLC6A11 (solute carrier family 6 member 11)
- VRTN (vertebrae development associated)
- DPT (dermatopontin)
- PRH1 (proline rich protein HaeIII subfamily 1)
- NOP2 (NOP2 nucleolar protein)
- NOP14 (NOP14 nucleolar protein)
- CDH22 (cadherin 22)
- NPIPB6 (nuclear pore complex interacting protein family member B6)
- YTHDF2 (YTH N6-methyladenosine RNA binding protein F2)
- KCNK10 (potassium two pore domain channel subfamily K member 10)
- TUBA8 (tubulin alpha 8)

Decreased expression (14):
- ZDHHC6 (zDHHC palmitoyltransferase 6)
- HMG20B (high mobility group 20B)
- VDAC1 (voltage dependent anion channel 1)
- NR2F6 (nuclear receptor subfamily 2 group F member 6)
- ATF5 (activating transcription factor 5)
- INSIG1 (insulin induced gene 1)
- DDA1 (DET1 and DDB1 associated 1)
- DDIT4 (DNA damage inducible transcript 4)
- SREBF1 (sterol regulatory element binding transcription factor 1)
- MAP2K2 (mitogen-activated protein kinase kinase 2)
- DNM1 (dynamin 1)
- OCEL1 (occludin/ELL domain containing 1)
- DUSP14 (dual specificity phosphatase 14)
- GRWD1 (glutamate rich WD repeat containing 1)

Set: CRCGN015_MCF10A.TP53.M_24H:H18
2-(chloromethyl)pyridine.hcl 11.05 um perturbation at 24 h in MCF10A.TP53.M (Carcinogenome)
